Set: CPC012 VCAP 6H-BRD-K68202742 (trichostatin a)-10.0
Species: Homo sapiens
Database: Enrichr library LINCS L1000 Chem Pert
Set type: genes differentially expressed after treatment with a drug or compound
Resource: https://clue.io/

Up-regulated or higher (57):
- ACAA2 (acetyl-CoA acyltransferase 2)
- ADH5 (alcohol dehydrogenase 5 (class III), chi polypeptide)
- AKR1C3 (aldo-keto reductase family 1 member C3)
- ALAS1 (5'-aminolevulinate synthase 1)
- ALDOB (aldolase, fructose-bisphosphate B)
- APMAP (adipocyte plasma membrane associated protein)
- APOE (apolipoprotein E)
- ARL4C (ARF like GTPase 4C)
- ASIC2 (acid sensing ion channel subunit 2)
- ATP13A3 (ATPase 13A3)
- ATP6V0E1 (ATPase H+ transporting V0 subunit e1)
- BAX (BCL2 associated X, apoptosis regulator)
- BEST2 (bestrophin 2)
- C10orf95 (chromosome 10 open reading frame 95)
- C11orf71 (chromosome 11 open reading frame 71)
- C1QA (complement C1q A chain)
- C1QB (complement C1q B chain)
- CA5BP1 (carbonic anhydrase 5B pseudogene 1)
- CASQ2 (calsequestrin 2)
- CCDC144A (coiled-coil domain containing 144A)
- CCDC59 (coiled-coil domain containing 59)
- CCNA1 (cyclin A1)
- CDC14B (cell division cycle 14B)
- CDKN2A (cyclin dependent kinase inhibitor 2A)
- CHMP6 (charged multivesicular body protein 6)
- CIB2 (calcium and integrin binding family member 2)
- CPNE6 (copine 6)
- CYP17A1 (cytochrome P450 family 17 subfamily A member 1)
- DAG1 (dystroglycan 1)
- DUSP1 (dual specificity phosphatase 1)
- DYNC1LI1 (dynein cytoplasmic 1 light intermediate chain 1)
- DYNLL1 (dynein light chain LC8-type 1)
- EIF2D (eukaryotic translation initiation factor 2D)
- EPHA3 (EPH receptor A3)
- EPS8L1 (EPS8 signaling adaptor L1)
- EXOG (exo/endonuclease G)
- GADD45A (growth arrest and DNA damage inducible alpha)
- GHR (growth hormone receptor)
- GLO1 (glyoxalase I)
- GNAQ (G protein subunit alpha q)
- GOLGA1 (golgin A1)
- HLA-DRA (major histocompatibility complex, class II, DR alpha)
- IKBKB (inhibitor of nuclear factor kappa B kinase subunit beta)
- IL1R1 (interleukin 1 receptor type 1)
- MAP3K4 (mitogen-activated protein kinase kinase kinase 4)
- NOTCH1 (notch receptor 1)
- P4HTM (prolyl 4-hydroxylase, transmembrane)
- PLS1 (plastin 1)
- POGLUT2 (protein O-glucosyltransferase 2)
- PPIL2 (peptidylprolyl isomerase like 2)
- PRCP (prolylcarboxypeptidase)
- RIPOR1 (RHO family interacting cell polarization regulator 1)
- SPAG7 (sperm associated antigen 7)
- STK10 (serine/threonine kinase 10)
- STUM (stum, mechanosensory transduction mediator homolog)
- TFDP1 (transcription factor Dp-1)
- TMEM230 (transmembrane protein 230)

Down-regulated or lower (54):
AGK, MFNG, ATXN1, SPTAN1, RFX5, MOG, HLA-DMB, MYL9, AKT1, AUP1, VPS72, TG, SMNDC1, KRT8P12, TUBB6, ASGR1, AURKA, PPFIBP2, ELAVL1, CYP2A7P1, DIMT1, P2RY13, DIAPH1, RECK, PDE4DIP,
SHB, ANK2, GPR161, FBXO11, RNF34, NUP210, TSSK2, ADAMTS8, PRDM5, DFFA, FTSJ1, EYA2, CROCC, GPER1, LINC01565, DAXX, TM2D3, CSPG5, NPY4R, MYO1F, CCDC25, GRM4, TRAPPC6A, CASP3, PIGB,
IFNA14, JPT2, ATP2A3, DMAC2L
